Organism: Rattus norvegicus
Source: Enrichr library DrugMatrix
Set type: genes differentially expressed in rat or human cells and tissues after a compound
Resource: https://ntp.niehs.nih.gov/drugmatrix/

Up-regulated or higher (284):
Abcd3, Acaa1b, Acaa2, Acadl, Acadm, Acadvl, Acat1, Acox1, Acsl1, Acsl3, Acsl4, Adam15, Adh1c, Adi1, Adipor2, Adtrp, Agt, Ahcy, Aig1, Ak3, Akr1c14, Akr1d1, Aldh3a2, Aldoc, Armc10,
Asgr1, Atp5f1d, Atp5mc1, Atp5mc3, Atp5pb, Atp5po, Bcap31, Bnip3l, Bsg, Bzw1, C13h1orf115, C1qbp, C4bpa, C4bpb, C5h1orf174, Cd2ap, Cd36, Cd74, Cdo1, Ces1c, Cfi, Chkb, Chpt1, Cidea, Cideb,
Cmbl, Comt, Cox5a, Cp, Cpt1a, Cpt1b, Cpt2, Crat, Creg1, Crot, Csad, Csrp1, Ctdsp1, Ctf1, Cth, Ctsd, Ctsf, Cxxc5, Cycs, Cyp1a1, Cyp1a2, Cyp2c6, Dars1, Ddi2, Decr1,
Dgat2, Dstn, Ebpl, Echs1, Eci3, Eef2, Egln1, Ehhadh, Lbp, Ei24, Eif4ebp1, Emc10, Enc1, Ephx1, Ephx2, Esd, Etfb, Exosc4, F10, Fabp1, Fabp7, Fads1, Fads2, Fam107b, Fam162a, Fbp1,
Fbxo9, Fcgrt, Fndc3b, Fth1, G0s2, Gamt, Gars1, Gbe1, Gc, Gjb1, Gk, Glod5, Glul, Gpnmb, Grhpr, Grpel1, Gstm1, Guk1, Gys2, Hacl1, Hadh, Hadhb, Herpud1, Higd1a, Hikeshi,
Hmg20b, Hmgcr, Hmgcs1, Hmgn1, Hp, Hsd17b6, Hspe1, Idi1, Immt, Itih4, Jtb, Lamp1, Lamp2, Lamtor1, Lamtor2, Ldhal1, Lhpp, LOC364802, Lrpprc, Lurap1l, Macrod1, Mat1a, Mbd3, Mgmt, Mif,
Mlycd, Mpnd, Msmo1, Msrb1, Mtarc1, Mtarc2, Mterf4, Mvd, Napa, Ndufa3, Ndufa5, Ndufb10, Ndufb5, Ninj1, Nit2, Nlgn2, Npc2, Nudt21, Nudt7, Ola1, Oplah, Orm1, P4hb, Pacc1, Pacsin3,
Pdk1, Pdk4, Pex11a, Pgam1, Pgk1, Pgls, Pgp, Pgrmc2, Phb2, Phlda3, Pigr, Pitpnb, Pitrm1, Plbd1, Plbd2, Plin3, Plpp3, Pnpla2, Pon1, Ppcs, Ppm1a, Ppp2ca, Psmb10, Psme1, Psme2,
Ptpa, Ptpn11, Pxmp4, Rab5if, Rad23b, Rarres2, Rbis, Rbp1, Retsat, Rexo4, RGD1564906, RGD1565157, Rnaset2, Rnf130, Rnf5, Rps11, Rps19, RT1-Da, Samm50, Sar1b, Sc5d, Sdhd, Serpina3c, Serpina3m, Sft2d2,
Shfl, Shmt2, Sigmar1, Slc16a1, Slc22a18, Slc25a10, Slc25a20, Slc27a2, Slc2a9, Slc34a2, Slc38a2, Slc4a4, Slc6a13, Smox, Snx3, Sod2, Sorbs1, Srsf11, Stap2, Stard10, Stbd1, Stx4, Suclg1, Tars1, Tfrc,
Tgm2, Timm13, Tm4sf4, Tmbim6, Tmed9, Tmem128, Tmem14c, Tmem150a, Tmem205, Tmem222, Tmem254, Tmem97, Tprg1l, Tpt1, Trir, Tsku, Uap1l1, Ube2g2, Ucp2, UGT1A6, Ugt2b15, Use1, Usp48, Vegfa, Vmp1,
Vnn1, Vrk3, Vtn, Wbp2, Wdr83os, Xylb, Ybx1, Zfp36l2

Down-regulated or lower (316):
Abcf1, Abhd17c, Abhd2, Acta1, Acta2, Adora3, Adss2, Agrn, Akr1a1, Akr1b15, Akr7a3, Alb, Alcam, Anapc5, Ankrd13c, Anp32a, Anxa5, Ap2m1, Apcs, Apoa2, Apoe, Arf4, Arl2bp, Arl6ip5, Armcx3,
Atosb, Atp6v0b, Atp6v1a, Avpr1a, Azgp1, Babam2, Bag3, Banf1, Bex3, Bri3, Btg2, C18h18orf32, C1s, Ca3, Cacul1, Calm2, Canx, Cav1, Cavin3, Ccl2, Ccn2, Ccng1, Cct2, Cd14, Cd1d1,
Cd276, Cd63, Cdc42, Cdc50a, Cdh1, Cdh17, Cebpd, Cfl1, Churc1, Clcc1, Cldn3, Cldnd1, Clu, Cmc1, Cnih4, Cnn2, Coa5, Col4a1, Commd8, Cox17, Cr1l, Cryab, Csde1, Ctsl, Cuta,
Cxcl1, Cxcl11, Cxcl16, Cxcl9, Cybc1, Cyp26b1, Cyp2c22, Daam1, Ddx39a, Ddx42, Ddx50, Dio3, Dnpep, Dsp, Dus1l, Dync1li2, Dynll1, Dynlt3, Echdc2, Eef1b2, Eif2s1, Eif2s2, Eif3g, Eif4e, Eif4e2,
Eif5, Enpp3, Epcam, Fads3, Fam120a, Fam216a, Fam98a, Fat1, Fbxl5, Fcf1, Fetub, Fez2, Fhl2, Fkbp1a, Flna, Gadd45a, Gclc, Glod4, Gnb1, Gripap1, Gspt1, Gstp1, Gypc, Havcr1, Hip1r,
Hnrnpf, Hnrnpk, Hnrnpm, Hprt1, HSD3B, Hspa5, Hspa8, Htra1, Hypk, Ibsp, Id3, Ilk, Itih3, Itm2c, Itprid2, Ivns1abp, Kcna2, Khk, Klf6, Pnp, Kmt5c, Lcn2, Ldha, LOC100910973, LOC120101643,
Lrpap1, Lrrc42, Lsr, Lypla1, Lypla2, Man2a1, Man2c1, Manba, Manf, Map2k5, Mapk6, Mgat4b, Mgst1, Mpc1, Mrfap1, Mrpl28, Mtpn, Myadm, Ndufb8, Nedd4, Nfe2l2, Cbfb, Nit1, Nme1, Nme2,
Nop58, Nptxr, Nr0b2, Nsa2, Osbpl9, Ostf1, Palm2akap2, Pawr, Pdlim1, Pdlim5, Pfdn1, Pgap6, Pklr, Plaat3, Plcg1, Plk2, Pmvk, Ppa1, Ppif, Prdx1, Prph, Prps1, Prr13, Psma2, Psma5,
Psmb3, Psmb4, Psmc1, Psmd2, Psmd4, Ptgr1, Pts, Pttg1ip, Rab11a, Rab11fip5, Ran, Rbbp7, Rbm10, Rbpms2, Reep6, Rexo2, RGD1309362, RGD1561181, Rheb, Rhoc, Rmi1, Rnase4, Rnf10, Rpl10a, Rpl12,
Rpl23, Rpl32, Rpl35a, Rpl6, Rps10, Rps15, Rps17, Rps20, Rps3a, Rps5, Rps6, Rps8, Rpsa, Rraga, Rras2, S100a16, Scp2, Sdcbp, Sdhb, Sec11a, Selenbp1, Selenof, Selenop, Serpina10, Serpinb9,
Sert1, Sf3b2, Skic8, Slc19a1, Slc2a1, Slc39a4, Slc6a18, Smad5, Sms, Snw1, Sorbs2, Sox4, Sparc, Spcs3, Spp2, Srxn1, Ssr2, Stat3, Stip1, Stmn1, Tacr1, Tagln, Tagln2, Tbca, Tceal9,
Tcp1, Tes, Timcc, Tjp1, Tjp2, Tln1, Tmed10, Tmed2, Tmem43, Tmem50a, Tpm4, Trpm7, Tsc22d1, Tspan3, Tspan31, Tuba1b, Tubb4b, Tubb5, Txn1, Txndc12, Ube2b, Ubl4a, Ubqln1, Ubr7, Ugdh,
Ugp2, Uqcrh, Vdac2, Vdac3, Vkorc1, Wdr1, Wdr36, Wfdc2, Xpo1, Ythdf3, Ywhag, Ywhah, Zfp219, Zfp36l1, Zfx, Zwint

Gene set: Fenofibrate-250 uM in DMSO-Rat-Primary rat hepatocytes-1d
